Organism: Homo sapiens
Source: CM4AI KOLF21J CRISPRi Gene Perturbation Atlas, Harmonizome

Up-regulated genes (212):
ACKR1, ACTMAP, ADAM29, ALB, ALOX5AP, ANKAR, ANKRD30B, ANKRD53, ANKS4B, APOD, ARL14EPL, ARMH1, ASAH2, ATOH1, ATP13A5, B3GNT8, BCL2A1, BFSP2, BRDT, BSX, BTNL3, CALHM1, CAMK2B, CARM1, CCDC106,
CCDC122, CCL5, CD27, CD300LG, CD33, CD3E, CDH17, CEACAM8, CFAP57, CIMIP2C, CIMIP4, CLCNKB, CLDN5, CLEC1A, CMPK2, COCH, COX8C, CPSF4L, CROCC2, CRYGN, CYP27B1, CYSLTR1, DDX59, DLL3, DNAJC22,
DSG3, EIF2S3B, EIF3G, ELOVL3, ELP3, EOMES, ERMN, ERP27, FAM135B, FAM217A, FAM228A, FEM1C, FNDC9, FOXC2, FSBP, GAL3ST2, GALP, GAS1, GID4, GNGT2, GOLGA8R, GPR12, GPR37L1, GPR62, GPR78,
GTPBP10, H1-6, H3-5, H3C14, H4C12, H4C14, HMX1, HNF4A, HRCT1, IDO2, IFNE, IL16, ISM2, ITGAD, JAML, JSRP1, KCNA5, KCNK9, KCNMB1, KCNMB2, KIF4B, KLHL33, KLHL40, KLHL41, KLRF1,
KRT40, LEF1, LOC107986837, LOC114841035, LOC124903233, LPAR5, LPO, LRRC10B, LY6G6C, LYG1, MAB21L3, MAGED1, MAP1LC3B, MAPK11, MCMBP, MELTF, MEX3C, MLC1, MNX1, MS4A13, MSH3, MUC13, MUC22, NHLRC3, NOX3,
NPL, NUDT18, NXF2, OLFM4, OR10A6, OR51I1, OR7A17, OR8H1, PABPC4L, PACSIN1, PAK5, PCDHA7, PCDHGB5, PGGT1B, PLA2G12B, PLP2, PMP2, PNPLA2, PPP1R27, PRICKLE4, PRMT3, PROP1, RAB3GAP2, RAC3, RBBP8NL,
RNF112, RNF125, RPL36A, RSAD2, RSPH10B2, S100A1, SAG, SELPLG, SERP1, SERPINA11, SFTPC, SHH, SIGLEC15, SLC32A1, SLC41A3, SLC6A14, SLC6A2, SLC6A3, SLC9C2, SLITRK6, SMC4, SMIM40, SNX8, SPINK13, SPINT4,
SYNE3, SYT5, TAS2R13, TAS2R20, TAS2R50, TBATA, TBX20, TCP11X2, TFDP2, TMCO2, TMEM156, TMEM236, TMEM275, TMSB4X, TNIP1, TOGARAM2, TRPC7, TRPV3, TSPAN1, TTC14, UFD1, UTP6, VN1R1, VSIR, WFDC5,
WFDC9, ZAR1, ZBED4, ZBTB1, ZMYM2, ZMYND10, ZNF404, ZNF516, ZNF546, ZNF575, ZNF708, ZNRF4

Silenced gene: ACTC1
